Gene list: CPC006 NOMO1 6H-BRD-A31107743-0.09
Species: Homo sapiens
Database: Enrichr library LINCS L1000 Chem Pert
Set type: genes differentially expressed after treatment with a drug or compound
Resource: https://clue.io/

Up-regulated or higher (125):
CCNB2 CYB561 ACTN2 KCNA10 COL8A2 CDC14B RETREG2 ATP11B ASRGL1 ECPAS AK2 C2CD2L SNCA COPS8 ZNF3 TDP2 STX1A POLE2 ITGA4 DYNC2LI1 RBM15B TRAPPC3 GABPB1 H2BC8 PLXNA1
UCP3 ADCY9 MVB12B CBLL1 PPFIBP2 KRT19P2 MAIP1 ENPP1 GID8 OGG1 CDHR1 NR2E3 GMFB BTF3P11 AKR1C2 JUN MIA2 HK1 HS3ST3A1 ATXN10 CCL18 CCL25 FGA HAX1 HBB
ITSN1 ENSA ACAA2 LMX1B ZNF132 APOOL GRID2 C11ORF48 EI24 FTSJ1 ZNF451 ABCC6 COQ8A ARHGAP12 COLGALT2 BAX PPIA CREB1 C5 SLC27A3 EZH1 IL17RC CEP76 LUM DRD2
KLHDC8A CRTAP GRIN1 EMX1 CCDC86 SYNRG CAD PVR PRKX DLEC1 DCAF10 KAZN ACP1 COQ8B RPA2 ITPK1 HNRNPA3 CROCC FOXE1 CYP2W1 CDH3 TPM1 TRIM13 CYLD ATP2C1
CLU CALM1 TLCD3A DNAH9 SSBP2 AKAP13 COPS7B ZWINT ADH5 CEP68 DYNC1LI2 DYRK1B ATP8B2 PLXDC1 DPYSL3 FSCN1 DRD1 BICD2 KLHL21 EPOR ERLIN1 VEGFA HDAC5 C2CD5 PCDH7

Down-regulated or lower (73):
CACFD1 CEACAM7 ZNHIT6 EIF4B DICER1 AAK1 EPS15 DOCK6 GUCY1A2 ANKRD36BP2 CLDN11 APPBP2 ATXN3L GLP2R EML3 DNASE1L1 VPS26C ATP6V1D IGHM ZNF586 EPB41L1 DNM1L RAB11B DNTTIP2 DCAF8
KCNJ12 DFFB ANKRD2 TOR1A ELAC1 CD4 FGA TDRD3 CACNA1I CADM4 ATXN7L1 C2orf72 RECK BCLAF1 RFX5 ATP5MJ ARHGAP35 HSPH1 ASPH AOAH WASHC3 HFE DKC1 PTK2B GOLGA1
DNAJC1 CDH2 CENPC HEMK1 ARL6IP4 DMAC2 ATP9B ATP6V0E1 PLEKHH3 BHMT2 BBS7 BSPRY AFF1 COL11A2 ATF4 CLTB DHRS9 ARPP19 CLN3 EID1 MELK AKR1C1 SLC35F6
